# SLC7A5

Organism: Homo sapiens
Source: Harmonizome dataset LINCS L1000 CMAP CRISPR Knockout Consensus Signatures
Set type: gene perturbation
Association: gene-gene associations by differential expression of gene A following perturbation of gene B
Measurement: gene expression by L1000 assay

solute carrier family 7 (amino acid transporter light chain, L system), member 5.  (NCBI Entrez Gene Database, 8140)

Increased expression (250):
DKK1, CD44, PRKCA, SLC4A4, NIBAN1, ANPEP, SPOCK1, NRCAM, CEMIP, CD1E, LTF, ID1, EIF5A, CTSB, CD1B, CXCR4, PUF60, ALCAM, FABP7, CX3CR1, TGFBI, CXCL12, PLEKHB1, DOK5, LYZ,
DSP, PLCB1, A2M, CYP1B1, HMGCS2, APLP2, SORBS2, TNFAIP8, GRB7, SERPINE2, THAP12, SCRG1, CTNNA2, TM6SF1, MYBL1, UCHL1, CNOT4, POLG2, SLC39A4, RGS4, VAV3, BCAT1, TAC1, NNMT, NDFIP1,
PCP4, FHL1, ZFP36L2, GLUL, IGFBP6, TM9SF3, HAS2, PLPP3, SLC15A2, LGALS1, PDP1, AKR1C3, SYNM, PKIA, CIAO3, CYBA, LPAR1, MRPS16, BIRC2, ANXA1, MT1F, RELN, ALDH1A3, AK5, ANO10,
AKR1C2, FRAT2, MOXD1, SNCA, ATP1A2, FYB1, TPD52L1, CAST, PTBP3, C3, NPM3, GRIA2, MSMB, RAB11FIP2, ERBIN, ZBTB18, CSTF2T, PRKDC, LEPR, DKK4, ADD3, MME, DDIT4, NUSAP1, AZIN1,
PTEN, RAMP1, EMX2, CMAHP, S100A6, TRMT2B, TCF7, CEP55, MMP7, HEY1, FGF1, DERA, ERAP1, ZNF22, FKBP11, RUNX1, SPAG4, SATB2, ANGPT1, VOPP1, SCN3A, PRKD3, CCPG1, FST, PLOD2,
PMP2, AKAP1, NPIPB3, AQP3, CDC20, PLEKHA5, CCSER2, RCBTB2, IL15, PAK1, MYBPC1, DPYD, GAP43, PDCD4, GALNT12, PMM2, SYNC, PRUNE2, COQ8A, SLC37A4, BHLHE41, CD84, RGS10, TMEM158, SPRED2,
GMPR, NRGN, CAPRIN2, TPST2, OCRL, H2AX, TCEA1, CHAC1, IFRD2, TIMP1, ALG8, ELF3, ANKRD49, HSPA12A, RPRD1A, LGR5, SORBS1, MT1X, HTATIP2, ARHGAP26, SELPLG, CD8A, ANTKMT, ACTA2, PSG5,
VDAC1, KRT5, RNF13, ARL6IP1, MFAP3L, SSR3, CP, H2BC5, MRE11, NECTIN3, ZIC1, CLNS1A, MEF2C, GCA, GPM6B, MYOF, ABCC4, POPDC3, APBB2, DIO1, AHR, KIF11, FOLR1, BTF3P11, CCNB1,
MT1H, TUBB6, VCAN, ADO, MAOB, GPI, AGA, BICC1, PIK3R1, RUNDC3B, THAP11, DAB2, MBNL1, TRIM8, NME4, MAP2K6, NARS1, FXYD5, SLC25A46, PIK3CB, PRKCQ, ATP6V0E2, HDAC9, CALB1, ANXA5,
ADM, ACTG2, SLC35A5, PITPNC1, TMEM38B, CTSK, TOX, MBD1, CD300A, HOMER2, CDCA4, SRPX, PCK1, MT3, SMPX, PFN2, PDE4D, CPQ, AXIN1, WASHC5, AURKB, BEX4, WNT5B, SEH1L, COLEC12

Decreased expression (249):
GAPDH, CEACAM6, BST2, IFI44L, SFTPB, CD40, MMP1, SCNN1A, TOX3, GCH1, ISG15, SFTPA2, FOSB, PEG10, CXCL11, CST6, HOPX, IFI27, PFKL, RAD23B, ATF3, OAS3, PCSK6, TSPAN13, PRDX2,
ZDHHC11, CRABP2, PAX5, ADGRF5, CDC42, PEG3, SLPI, JUP, S100A9, PLS3, MMP11, NVL, NSDHL, MMP10, ZBTB16, EDNRA, CD55, CXCL9, MX1, NXN, DEGS1, TM4SF1, MYH10, PDPK1, MMP3,
SLC6A14, MAFB, CLEC3B, COXFA4L2, CXCL13, NR4A1, KLF6, CXCL10, CD79A, DAPK3, PIP5K1A, IFITM1, ARHGAP17, COL18A1, ETS2, LRP5, OBSL1, HSPA4L, MATN2, CDH11, TPSAB1, SLC43A3, USP18, GLI3, RAI14,
RNF167, PRKCZ, IGFBP2, GPRC5A, RAB9A, TSPYL2, SIK1, LSS, FGFR2, SLC39A8, DPP8, ZMYND8, SFTPD, COL5A1, MAST2, CD22, VWF, PTK2, AHCYL1, TARBP1, BRD4, ZBTB35, EZR, SUSD6, CXCL2,
DUSP6, AGR2, COL16A1, MID1, HPGD, SPRR2B, AUTS2, MFAP4, DEFB1, CYFIP2, ARHGDIB, SOCS1, GSTA4, CD70, CHKB, MYO6, TBC1D9B, TENT5A, RPL29, ABCA3, DYNLT1, ACSL1, NCF1C, PLCB3, KLK5,
PER1, GALNT14, PXDN, FLRT2, XAF1, ARHGAP29, KLHDC10, CCN5, ARG1, MICA, PHACTR4, RNASE1, IFI44, AOC3, RPS26, IGF2BP3, KRT16, TGM1, IL1B, TNXB, WT1, DENND1A, SEC31A, MECP2, OLFM1,
C3AR1, MUC1, CDKN2B, HERC6, DYNC1I2, KLHL23, DPYSL4, CX3CL1, BCAS2, IGLL1, SIDT2, GNA11, AKAP8, LRRFIP1, KLK7, DEFB4A, ANXA3, SPRR1A, SSR4, LPCAT1, EHD3, CCL4, TM7SF2, DOCK9, FUS,
IFITM3, ZNF410, CNIH4, AGAP1, NFIC, CD79B, CCL19, TCF4, TAP1, COL4A3, BATF, CSNK1E, BTG3, LAMP3, NPEPL1, FAM13A, IVL, CYB5R2, HBEGF, PLXNB2, TUBA4A, YY1AP1, PRSS8, HIRA, RPL36,
JMJD6, ACKR3, YIPF6, TSC22D1, NRN1, BTK, BRD2, PDZD2, AGER, LIF, ACP5, KLF2, NR2F1, TCIM, HNRNPA3, GBP1, CHD9, SLCO4A1, LONP2, SF3B1, EDN1, ATP6V1G1, IRF7, ITIH5, CCL2,
RGS16, RSAD2, SHOX2, MARCO, WSB1, KDR, CD14, POU2AF1, TFRC, FUT1, TSPAN9, C1QB, KRT18, PCDH1, SLC15A3, CRCT1, NDNF, ADH1B, TNFAIP6, BCAT2, PTP4A1, SLURP1, TRIM22, KLK8

Link: https://ncbi.nlm.nih.gov/gene/8140
